Organism: Homo sapiens
Source: Enrichr library LINCS L1000 Chem Pert Consensus Sigs
Set type: genes differentially expressed after treatment with a drug or compound
Resource: https://maayanlab.cloud/sigcom-lincs/#/Download

Up-regulated or higher (247):
ADAMTS5, ADGRL2, ADH1B, ADIRF, AK5, AKR1B1, AKR1C1, AKR1C2, AKR1C3, ALDH1A2, AMIGO2, AMOTL2, ANOS1, ANXA1, AOX1, ARHGAP29, ARNT2, ASRGL1, ATP2A2, ATP2B1, ATP2B2, ATP6V1D, BAG2, BBOF1, BCAR3,
BCHE, BDNF, BEX1, BTBD3, BTG3, CADPS2, CALCRL, CAP2, CARTPT, CAV1, CAV2, CCK, CD36, CD83, CDC20, CEBPA, CEBPZ, CELSR2, CES1, CFD, CHEK2, CHGA, CHGB, CHRDL1, CITED2,
CLDN10, CLGN, CLU, COL4A5, COPS4, COQ2, CPE, CPS1, CPVL, CRIM1, CXCL2, CXCL3, CYBRD1, CYP4B1, DCAF10, DCLK1, DCPH1, DES, DHRS9, DKK1, DLC1, DMD, DNAJA3, DOK5, DUSP2,
ECHDC3, EDNRB, EEF1E1, EFNB3, EMX2, ENPP2, ERBB4, ESR1, FANCG, FBN2, FHL1, FKBP1B, FKBP4, FLRT3, GABRA1, GADD45A, GAS1, GEMIN2, GINS1, GJA1, GLRB, GNAI1, GNG11, GPRC5B, GRB7,
GREB1, GRIA2, GSTM3, GULP1, HACD1, HAL, HBB, HOMER1, HOXC6, IFRD2, IGF1, IL1R1, IL6, IMPDH2, INA, INHBB, IRS1, ITM2A, KAZN, KCNJ16, LAMA3, LAMP5, LDB2, LEPR, LMO2,
LPAR1, LPL, LRRN3, MAMLD1, MAP2, MEF2C, MET, MIOS, MKKS, MRPL12, MSH2, MT1E, MT1F, MT1M, MUC16, MYBPC1, MYOF, MYRF, NAMPT, NAV3, NBEA, NFATC3, NIPSNAP2, NOVA1, NPY1R,
NR2F2, NRGN, NSG2, NXN, ODC1, OGN, OLFM1, OSR2, P3H2, P4HTM, PALMD, PBX1, PCGF2, PDE4B, PDGFC, PEG10, PEG3, PISD, PLA2G4A, PLCB1, PLEKHF2, PLK2, PMS1, POLE2, POLE3,
PPP1R1A, PPP3CB, PRIM1, PRKACB, PRMT1, PRPF4, PTGER3, PTPRM, PUDP, RAI2, RAMP1, RAMP3, RAPGEF4, RBBP8, RBP1, RECK, REEP1, RFC5, RGS13, RHOBTB3, RRAS2, RTN2, S100A8, SAMD4A, SCGB1D2,
SCGB2A1, SCGB2A2, SCML1, SEMA3C, SGCE, SH3GL3, SLC12A5, SLC17A7, SLC25A6, SLC35G2, SLC38A1, SLIT2, SMARCD3, SMPX, SNAP25, SOSTDC1, SOX17, SPART, SPON1, SPRY1, SST, STAM, STMN2, STOML2, STON1,
SUV39H1, SV2B, SYT1, TBC1D9, TFPI, TFPI2, TGFBR3, TIMM9, TMEM100, TMEM126B, TMSB15A, TNFSF10, TNNT1, TPD52L1, TSPAN7, UBE2E1, UGCG, ULK2, VSNL1, WNT5A, WT1, ZFPM2

Down-regulated or lower (249):
A2M, AACS, ACAA1, ACOT7, ACP5, ADD3, AEBP1, ALDH1A3, ALDOC, AMACR, AMDHD2, AMPD3, ANO1, AOC1, ARHGDIB, ARPC1B, ATP8B1, ATP9A, AUTS2, BACE2, BCL2A1, BGN, BIK, BTG1, CALML4,
CCP110, CD37, CD52, CD74, CD9, CDH1, CDKN1A, CEACAM5, CEACAM6, CELF2, CEMIP2, CHI3L1, CHP1, CHPT1, CIAO3, CLTB, COL10A1, COL6A1, COL6A2, COL9A3, COMP, COXFA4L2, CRISP3, CRYBG1, CST1,
CSTB, CTSK, CXCL14, CYFIP2, DACT1, DDIT4, DDX3Y, DEPP1, DHCR24, DHCR7, DNASE1L1, DPEP1, DSP, DUSP10, DUSP4, E2F2, ECM1, EGR1, EIF1AY, ENG, ENO1, ENO2, FABP1, FABP7, FAM162A,
FAP, FCGBP, FERMT1, FKBP11, FN1, FUT3, FUT6, FXYD5, GAL, GALNT10, GALNT2, GNPTAB, GPC4, GPR137B, GPRC5A, GPX2, GSTP1, HLA-DPA1, HLA-DPB1, HLA-DQA1, HLA-DRA, HLA-DRB1, HMGCS1, HSPA6, IER3,
IFIH1, IFITM1, IGFBP3, IGFBP5, IGFBP6, IGLL1, IKBKE, IL32, INHBA, INSIG1, ISG20, ITGA5, ITGB4, ITGBL1, ITPR2, JCHAIN, JMJD6, KDM5A, KDM5D, KLF2, KLF5, KLF6, KRAS, KRT14, KRT20,
KRT23, KRT6A, KRT6B, LAPTM5, LCK, LEF1, LGALS3BP, LGALS4, LGALS9, LGR5, LIPG, LRRC15, LY6D, MAGED1, MALL, MAP7, MFAP2, MIA, MINK1, MMP1, MMP12, MMP9, MSMO1, MUC2, MVP,
MYB, MYO1D, MZB1, NDE1, NDRG1, NET1, NOX1, OAT, OLFM4, OSTF1, PABPC3, PAK1, PARP8, PBX3, PEBP1, PERP, PFKL, PFKP, PGAM1, PGGHG, PGK1, PI3, PIGR, PLCB4, PLEKHB1,
PLOD2, PLXND1, PMEPA1, PPDPF, PRSS3, PTPRE, RAB25, RABEP2, RABGAP1L, RAP2A, RASSF4, RBM34, RGS1, RHOB, RNF128, RPS4Y1, RRAGD, RUBCNL, RUNX3, S100A7, SCD, SDCBP, SEL1L3, SERINC5, SERPINB5,
SERPINE2, SFRP4, SH3BGRL3, SH3YL1, SIRT3, SLC12A2, SLC1A4, SLC20A1, SLC67A1, SMAD7, SORL1, SOX9, SPAG1, SPARC, SPINK1, SPINT1, SPOCK1, SPP1, SPRR1A, SPRR1B, SPRR2B, SQLE, ST14, STAP2, STEAP3,
STK10, SYBU, TCL1A, TFF3, TGFA, TGFBI, THBS2, TIMP3, TMEM45A, TMEM63A, TNFAIP3, TNFRSF21, TOX3, TPD52, TRIM2, TSPAN8, TUBA1A, USP9Y, VDR, VIL1, WIPI1, XPNPEP1, YWHAZ, ZDHHC11

Gene list: GW-788388
